# Sirt1 Neuromuscular Amyotrophic Lateral GSE106803 1

Organism: Mus musculus
Source: Enrichr library RNAseq Automatic GEO Signatures Mouse
Set type: genes differentially expressed between conditions of a GEO RNA-seq study

Up-regulated or higher (250):
Abhd2, Actb, Add2, Afap1, Ahnak2, Akt2, Aldoa, Alkbh5, Ankrd50, Ankrd52, Anp32b, Arhgap32, Arhgap35, Atp1a1, Atp1a3, Atp1b2, Atp5pd, Atp6v0a1, AW822252, BC002163, BC023829, Bcas3, Bex3, Brpf1, Brsk1,
Cadm3, Calm3, Canx, Ccdc50-ps, Cd47, Celsr2, Chmp4b, Churc1, Clcn6, Clptm1, Clstn1, Clstn3, Copa, Ctcfl, Cyfip2, Dennd5a, Dlg4, Dpy30, Dpysl2, Dusp3, Dynll2, Dynlrb1, Eef1a1, Eef1a2, Eef1g,
Eef2, Eif5a, Elp6, Emc1, Entpd7, Exoc8, Fads1, Faim2, Fam177a2, Fam217b, Fau, Faxc, Fdft1, Fn3krp, Fndc5, Foxn3, Gab1, Gabarap, Gabarapl1, Gabbr1, Galnt17, Gapdh, Gas7, Gdi1, Glra1,
Cycs, GM11518, Gm12419, Gm13340, Gm13453, Gm13461, Gm14017, GM20671, Gm21680, Gm28437, Gm28661, Gm2a, Gm3200, Gm4374, Gm5148, Gm5446, Gm6829, Gna11, Gnaz, Gnb1, Gsk3a, H1f0, Hba-a1, Hipk2, Hk1,
Hmgb1-ps3, Hnrnpll, Ifitm7, Iqsec1, Itpkb, Kars1, Klf13, Klhdc3, Klhl11, Ksr2, Lasp1, Ldlr, Lgmn, Limk1, Lipe, Lrp1, Lrp4, Lrrc8a, Map3k9, Mgat5, Mrgprc2-ps, Mrpl23, Mtmr9, Muc6, Naca,
Ncan, Ndst1, Ndufa12, Ndufb8, Ndufs8, Nectin1, Nfia, Nfix, Nlgn2, Nme1, Nme2, Nmt1, Nomo1, Nova2, Nucks1, Ogdh, Otub1, Pam, Pcdh1, Pcdhgc3, Pcp4, Pdap1, Pde4d, Pde6a, Pecam1,
Pip4k2b, Poldip3, Polr2a, Ppia, Ppm1h, Ppp1r9b, Ppp2ca, Ppp2r1a, Prkaca, Prpf8, Psme3, Ptges3-ps, Pura, Tns1, Rab5b, Rab6b, Rab8a, Rnf146, Rnf4, RP23-281F13.1, Rpl10, Rpl11, Rpl12, Rpl13a, Rpl15,
Rpl17, Rpl21, Rpl23a-ps3, Rpl26, Rpl27, Rpl27a, Rpl28, Rpl31, Rpl35, Rpl39, Rpl41, Rpl7a, Rps11, Rps14, Rps18, Rps2-ps10, Rps25-ps1, Rps27, Rps27a, Rps28, Rps7-ps3, Rrp7a, Rtcb, Sall2, Samtor,
Sdc3, Sec61g, Sec61g-ps2, Sema6a, Septin9, Sf3b3, Slc24a3, Slc25a44, Slc39a1, Slc6a11, Slc6a17, Slc6a9, Smap2, Snf8, Snrpn, Sorl1, Spock1, Spock2, Spry2, Srcap, Stk24, Syp, Syt11, Syt2, Tbc1d10b,
Tcea1-ps1, Teddm2, Tenm4, Thg1l, Tmppe, Tmsb10, Tnfrsf26, Tomm6, Tpi1, Trim2, Tuba1b, U2af2, Uba1, Ube2m, Ube2v1, Uba52, Ubl5, Usp22, Vamp2, Vat1l, Vdac1, Wtap, Zbtb44, Zfp488, Zmat3

Down-regulated or lower (250):
Ggnbp1, Celf4, Matk, GM20390, Gm15446, Sdhaf3, Gm10240, Ankrd24, Krit1, Hnrnph1, Eogt, Vwa5b2, Zcchc7, Lrrc45, Ints6l, Abhd17a, Amy1, Syne1, Tia1, Mpc1, Rps12, Ccdc85b, Ddx5, Slk, Zfp945,
Caprin2, Acbd5, Dohh, Ly6h, Tle2, Ppp1r2, Smim10l1, Pkd2l2, Luc7l3, Gpcpd1, Chpf, Spock3, Eml5, Col6a1, Metap1d, Tmem191, Gm4366, Fcho2, Nicol1, mt-Nd4l, Atrx, Zfp994, Cacng2, Vbp1, Chpt1,
Ttc14, Elavl3, Tspoap1, Hnrnpu, Far1, Luc7l2, Gm15501, Kif5a, Tmx3, Nap1l3, Rpl9-ps7, Zfp950, Igip, Fmr1, Gm28035, Kcnt2, Gkap1, Snrnp70, Prpf4b, Rlig1, Snx32, Rufy3, Rnpc3, Pnisr, Rps7,
Cstf2, Cfap96, Ogt, Ube2v2, Rab5a, Trank1, Gm6863, Fam193b, Gm4332, Tmem14a, Scoc, Ktn1, Dennd6b, Nbeal1, Rps27rt, Prpf39, Gm20458, Zfp692, Mbnl2, Rb1cc1, Abhd17b, Arglu1, Ddx17, Lime1, Ncapd3,
Mif, Dusp11, Rbm26, Cox5b-ps, Slf2, Kif5b, Gm13370, Zfc3h1, Mindy3, Ccnl2, 4930447C04Rik, Hnrnpa2b1, Scp2, Gm7336, Lrrcc1, Phf20l1, Metrn, Wsb1, Ppp3ca, Gm10053, Il4, Gm10177, GM20499, Tmed5, Kcnt1,
Inha, Appl2, Col11a1, Fundc1, Rnf207, mt-Nd3, Sfswap, C1qtnf4, Kifc2, Srsf11, Crocc, mt-Co3, Golga4, Ndufb4c, Arhgap33, Pcmtd2, Eea1, Gm2026, Rplp1, Trip11, Cox7c-ps1, Eloc, Cavin2, Cpsf6, AC152063.15,
Mbd6, Zmynd11, Chuk, Nek1, Pcsk1n, Gm4631, Mterf3, Doc2g, Atp11b, Tmem145, Acaa1a, Rpl10-ps3, Ago3, Marchf7, Bicd2, Guf1, Ramac, Mtf2, Ccdc88a, Zdhhc20, Sclt1, Atp11c, Gm10039, mt-Co2, Rabep2,
Cep290, Rufy2, Col16a1, Zfand6, Zfand5, Rgs11, Snhg11, Tasor, Rps27a-ps3, Sf3b1, Gm6565, Gm10163, Smg1, P3h3, Carmil3, Fbxl15, Trnp1, Hba-a2, Zfp280c, Gm12481, Cntrl, Matr3, Rpl17-ps8, Ppp4r1l-ps, 5730455P16Rik,
Cav2, Rsrc2, Dek, Clasrp, Gm14295, Tardbp, Cdc50a, Paxbp1, Gcc2, Trim23, Rsrp1, Gria2, Fubp1, Gnas, Nefl, Mtln, Tial1, Zfp771, Mzt1, Rgl2, Hpgds, Akap8l, Selenot, Arhgef1, Pcmtd1,
Rbm39, Map4k2, Cd2ap, Zranb2, Rsrc1, Ccnl1, Leng8, Aifm3, Dynlt3, Fut9, Gm38393, Ubap1l, Rrbp1, Ap3m1-ps, Gm9385, Golgb1, Ccdc39, Cfap36, Srsf2, Arhgap6, Crebzf, Coro6, H3f3a, Zfp932, Nktr

Study: GSE106803
